Silenced gene: TAMALIN
Species: Homo sapiens
Database: CM4AI KOLF21J CRISPRi Gene Perturbation Atlas, Harmonizome

Up-regulated genes (260):
ABCC12, ABLIM3, ABRA, ACADVL, ACOX3, ACVRL1, ADAD2, ADAM2, ADAM20, ADAM8, ADPRHL1, ADRA1B, ALAD, ALDH8A1, ALOX15B, ALX4, AMDHD1, AMPH, ANKLE1, ANKRD10, ANKRD30A, ANXA8, APOBEC4, ARHGDIB, ARHGEF25,
ARR3, ATG9B, B3GNT3, BAX, BEST2, BMP3, BORCS7, BPIFB1, BTBD16, C1orf202, C1QTNF9, C22orf42, C4BPB, CA5A, CACNG3, CASKIN1, CATSPERD, CCDC126, CCDC157, CCDC9, CD300LF, CD79A, CEACAM20, CENPU, CFAP119,
CHRNA6, CIROZ, CLTA, CMTM5, CNTLN, CNTN6, COX8C, COXFA4L3, CPNE5, CST11, CT55, CTAGE4, CX3CR1, CXCL14, CXorf58, CYLC1, CYP2E1, DBI, DDX39A, DENND6B, DEPP1, DLX4, DMRT2, DMRTA2, DND1,
DRC8, DYNLL1, EFCAB9, EIF4G3, EMCN, ERG, ERVFRD-1, FAM151A, FAM209B, FOXRED1, FPR1, FXR2, GATA3, GCAT, GDPD4, GHRH, GIPR, GLIPR1L2, GNG8, GNLY, GP6, GPR6, GSTA1, GTF3A, HAO1,
HAPSTR2, HAS1, HBZ, HEMK2, HHATL, HNF1B, IDO2, IL4I1, INHBB, INHBC, IRF8, ISLR2, ITGB3, KCTD3, KHDC3L, KLHL1, KLHL33, KLK11, KRT17, KRT86, LAMB4, LAMP2, LCN10, LIPN, LRRC3C,
LRRIQ4, LRRN4CL, LSM4, LTK, LY6G6C, MAB21L2, MAMLD1, MAP3K19, MEPE, MRPL46, MS4A4A, MSANTD5, MSANTD7, MUC17, NACA, NANOS2, NDUFAF7, NDUFS5, NHLRC4, NKX6-2, NLRP10, NLRP6, NMBR, NOG, NOX3,
NPM1, NXPE1, NXPE4, OR10A2, OR14J1, OR2A1, OR2A2, ORM2, P2RY13, P2RY6, PANO1, PARL, PBX3, PCDHGA7, PDF, PHF20L1, PIK3R3, PIRT, PIWIL3, PLCG2, PLGLB1, PLGLB2, PPIAL4H, PPP1R14B, PPP1R14D,
PRDM6, PROZ, PRSS23, PRTN3, PRXL2A, PSMG4, PTGFR, RAG1, RASD1, RGPD4, RGS21, RNASE8, RNF133, RNF17, RPL7A, RPS15A, RPS4X, S100B, SAA2, SCN2A, SCRT1, SERINC2, SERPINB8, SIGLEC16, SKA2,
SLAMF6, SLC17A4, SLC26A9, SLC32A1, SLC39A1, SLC39A5, SLC45A2, SLFN11, SNX31, SPATA46, SPDYE2B, SPDYE9, SPMIP9, SPOCD1, SPON2, SPRY3, SQOR, SRL, SRSF9, SST, STMND1, SYCE1L, SYT13, TAS2R10, TAS2R19,
TAS2R42, TBX4, TF, TIGIT, TIMM13, TLE6, TMEM215, TMEM45B, TMEM71, TMIGD2, TNFRSF13B, TNFSF4, TPT1, TRIM55, TRIM67, TSC22D1, TTBK1, TTC22, TUBB8, UBQLNL, UHRF2, UPB1, VPREB3, VPS8, VWA3A,
WDFY4, WDR87, WDR97, WNK4, XCL1, ZIM2, ZMYND15, ZNF177, ZNF480, ZNF792
